HDSigDB Mouse 2021
Organism: Mus musculus
Source: Enrichr
Each entry lists gene signatures collected for Huntington's disease research.

Markers Absent From L6a Mg Glutamatergic Neurons PMID26727548: Slc30a3, C1ql3, Pter, Igsf3, Sulf2
Markers Absent From L6b Serpinb11 Glutamatergic Neurons PMID26727548: Tceal7, Arhgap25, Rgs12, Foxp2
Markers Absent From Pvalb Cpne5 GABAergic Neurons PMID26727548: Rpp25, Rgs4, Arhgef3, Cnr1, Etv1, Satb1, Grik1
Markers Absent From Pvalb Wt1 GABAergic Neurons PMID26727548: Zcchc12, Etv1, Tac1, Snca, Kirrel3
Markers Of Reticular Nucleus Of Thalamus In Ventral Thalamus PMID22996553: Rapgef4, Tyms, Sst, Six3, Prr18, Chrna7, Dcbld2, Cdh13
Markers Of Short Insular Gyri In Insula PMID22996553: Tfap2d, Lmx1b, Ctxn3, Gabra6, Slc17a8, C1ql4, Uts2b, Cpxm2
Markers Of Subcuneiform Nucleus In Mesencephalon PMID22996553: Lypd8, C1ql3, Six3, Kctd4, Nmu, Clspn, C1ql4, Npy
Markers Present In L2 Ngb Glutamatergic Neurons PMID26727548: Dgkb, Adamts2, Matn2, Otof, Fst, Cdh13
Markers Present In L2/3 Ptgs2 Glutamatergic Neurons PMID26727548: Dgkb, Palmd, Enpp2, Rgs8, Wfs1, Otof, Stard8, Inhba
Markers Present In L4 Ctxn3 Glutamatergic Neurons PMID26727548: Lmo3, Pde1a, Rorb, Sparcl1, Whrn, Inhba, Rspo1
Markers Present In L4 Scnn1a Glutamatergic Neurons PMID26727548: Rorb, Tmem215, Whrn, Rspo1, Endou
Markers Present In L5 Uma Glutamatergic Neurons PMID26727548: Myl4, Arhgap25, Itga7, Hhatl
Markers Present In L5a Batf3 Glutamatergic Neurons PMID26727548: Myl4, Aldoc, Il1rapl2, Foxo1, Arhgap25, Deptor
Markers Present In L5a Pde1c Glutamatergic Neurons PMID26727548: Cpne2, Myl4, Nnat, Il1rapl2, Syt17, Arhgap25, Deptor
Markers Present In L5a Tcerg1l Glutamatergic Neurons PMID26727548: Pacsin2, Myl4, Il1rapl2, Tmem91, Deptor, Whrn, Hsd11b1
Markers Present In L5b Cdh13 Glutamatergic Neurons PMID26727548: Col6a1, Qrfpr, Ctxn3, Lratd2, Syt17, Crym
Markers Present In L5b Chrna6 Glutamatergic Neurons PMID26727548: Klk8, Lratd2, Ngb, Chrnb3, Scml2, Ddit4l
Markers Present In L6a Mg Glutamatergic Neurons PMID26727548: Ctxn3, Rprm, Foxp2, Ly6d, Crym, Ifitm2
Markers Present In L6a Sla Glutamatergic Neurons PMID26727548: Rprm, Foxp2, Gabra5, Plekhb1, Crym, Slc6a11
Markers Present In L6a Syt17 Glutamatergic Neurons PMID26727548: Ptprk, Prss22, Il1rapl2, Traip, Fst
Markers Present In Pvalb Gpx3 GABAergic Neurons PMID26727548: Calca, Th, Fxyd6, Tac1, Nell1
Markers Present In Pvalb Rspo2 GABAergic Neurons PMID26727548: Ntf3, Tac1, Lrrc61, Gpx3
Markers Present In Pvalb Tacr3 GABAergic Neurons PMID26727548: Tpbg, Caln1, Thsd7a, Calb1, Il1rapl2, Tac1, Col25a1
Markers Present In Smad3 GABAergic Neurons PMID26727548: Rasl11a, Col14a1, Sln, Npy, Cd34
Markers Present In Sst Cbln4 GABAergic Neurons PMID26727548: Rasl11a, Ano3, Timp3, Kcns3, Tnni3k, Bdnf, Adamts18
Markers Present In Sst Th GABAergic Neurons PMID26727548: Hspb3, Myh8, Spp1, Nts, Gabrg1, Nr4a2
Markers Present In Vip Chat GABAergic Neurons PMID26727548: Nrp1, Phlda1, Pcdh15, Nectin4, Slc18a3, Aebp1, Sema5b
Markers Present In Vip Gpc3 GABAergic Neurons PMID26727548: Nrp1, Bcar3, Crh, Pbx3, Mab21l1
Markers Present In Vip Mybpc1 GABAergic Neurons PMID26727548: Itih5, Crispld2, Cox6a2, Cxcl14, Tpm2
Markers Present In Vip Sncg GABAergic Neurons PMID26727548: Cadps2, Tpd52l1, Npy2r, Reln, Egln3, Megf10, Tnfaip8l3
Markers Sparsely Expressed In L4 Arf5 Glutamatergic Neurons PMID26727548: Shisa3, Mbnl3, Barx2, Lemd2
Markers Sparsely Expressed In L6b Rgs12 Glutamatergic Neurons PMID26727548: Tceal7, Pappa2, Foxp2, Defb1, Mapk13, Tnmd, Trh
Markers Sparsely Expressed In SMC Myl9 Smooth Muscle Cells PMID26727548: Vtn, Edn3, Ace2, Snhg18, Sncg
Metabolic Pathways Genes Enriched In Neurons Vs Astrocytes PMID17989291: Eno2, Gls, Pgm5, Gpd1, Gad1, Pgm2l1, Got2, Me2
MisMatch Repair Step 1B: Single Base Pair Mismatch Repair Initiation CHDI110: Mutyh, Msh2, Hmgb1, Msh6
MisMatch Repair Step 2: Strand Discrimination CHDI110: Rfc5, Egfr, Abl1, Rfc1, Pcna, Rfc3, Rfc4, Rfc2
MisMatch Repair Step 3: Mismatch Repair Excision CHDI110: Hmgb1, Fen1, Exo1, Wrn, Rpa2, Rpa1
MisMatch Repair Step 4: Mismatch Repair Re-synthesis And Ligation CHDI110: Pcna, Pole, Lig1, Pold1
MisMatch Repair: Organization Of MMR Proteins At Damaged Site CHDI110: Pms1, Mlh1, Mlh3, Wrn, Mcm9, Pms2
NP1a Neural Progenitor Cell Markers PMID30078729: Lhx6, Rspo2, Ezr, Dlx2, Wnt8b, Rspo3, Pax6, Otx2
